# CPC014 MCF7 24H-BRD-K79404599-10.0

Organism: Homo sapiens
Source: Enrichr library LINCS L1000 Chem Pert
Set type: genes differentially expressed after treatment with a drug or compound
Resource: https://clue.io/

Up-regulated or higher (46):
- ABCD3 (ATP binding cassette subfamily D member 3)
- ACD (ACD shelterin complex subunit and telomerase recruitment factor)
- ADH5 (alcohol dehydrogenase 5 (class III), chi polypeptide)
- AKR7A2 (aldo-keto reductase family 7 member A2)
- APEX1 (apurinic/apyrimidinic endodeoxyribonuclease 1)
- ATP2C1 (ATPase secretory pathway Ca2+ transporting 1)
- CYP2E1 (cytochrome P450 family 2 subfamily E member 1)
- DKFZP434A062 (uncharacterized LOC26102)
- DNMT1 (DNA methyltransferase 1)
- DSN1 (DSN1 component of MIS12 kinetochore complex)
- DTNA (dystrobrevin alpha)
- ERLIN1 (ER lipid raft associated 1)
- GCLC (glutamate-cysteine ligase catalytic subunit)
- HAVCR1 (hepatitis A virus cellular receptor 1)
- HMOX1 (heme oxygenase 1)
- HUNK (hormonally up-regulated Neu-associated kinase)
- HUS1 (HUS1 checkpoint clamp component)
- IFT81 (intraflagellar transport 81)
- INF2 (inverted formin 2)
- IQSEC3 (IQ motif and Sec7 domain ArfGEF 3)
- IREB2 (iron responsive element binding protein 2)
- IRF1 (interferon regulatory factor 1)
- KAZALD1 (Kazal type serine peptidase inhibitor domain 1)
- KIF15 (kinesin family member 15)
- KRT19P2 (keratin 19 pseudogene 2)
- LDLRAP1 (low density lipoprotein receptor adaptor protein 1)
- LILRB3 (leukocyte immunoglobulin like receptor B3)
- MSX1 (msh homeobox 1)
- MVB12B (multivesicular body subunit 12B)
- NCK1 (NCK adaptor protein 1)
- NRP2 (neuropilin 2)
- POP4 (POP4 ribonuclease P/MRP subunit)
- PPFIBP1 (PPFIB scaffold protein 1)
- PRNP (prion protein (Kanno blood group))
- SFRP1 (secreted frizzled related protein 1)
- SMYD3 (SET and MYND domain containing 3)
- SYNRG (synergin gamma)
- TAPBPL (TAP binding protein like)
- TBC1D1 (TBC1 domain family member 1)
- TG (thyroglobulin)
- ZNF783 (zinc finger protein 783)
- ZNF787 (zinc finger protein 787)
- ZNF79 (zinc finger protein 79)
- ZNHIT2 (zinc finger HIT-type containing 2)
- ZNHIT3 (zinc finger HIT-type containing 3)
- ZNHIT6 (zinc finger HIT-type containing 6)

Down-regulated or lower (43):
- RAB27A (RAB27A, member RAS oncogene family)
- BIRC2 (baculoviral IAP repeat containing 2)
- TCERG1 (transcription elongation regulator 1)
- DUSP4 (dual specificity phosphatase 4)
- CGREF1 (cell growth regulator with EF-hand domain 1)
- DNAH3 (dynein axonemal heavy chain 3)
- ASMT (acetylserotonin O-methyltransferase)
- APEH (acylaminoacyl-peptide hydrolase)
- CCL5 (C-C motif chemokine ligand 5)
- CENPM (centromere protein M)
- PLS1 (plastin 1)
- CIB2 (calcium and integrin binding family member 2)
- DUSP7 (dual specificity phosphatase 7)
- BLOC1S1 (biogenesis of lysosomal organelles complex 1 subunit 1)
- CACFD1 (calcium channel flower domain containing 1)
- TFDP1 (transcription factor Dp-1)
- ARTN (artemin)
- GTF2H3 (general transcription factor IIH subunit 3)
- TM9SF3 (transmembrane 9 superfamily member 3)
- BCAT1 (branched chain amino acid transaminase 1)
- CASP6 (caspase 6)
- ABHD5 (abhydrolase domain containing 5, lysophosphatidic acid acyltransferase)
- DYNLL1 (dynein light chain LC8-type 1)
- PGGHG (protein-glucosylgalactosylhydroxylysine glucosidase)
- ATP2A3 (ATPase sarcoplasmic/endoplasmic reticulum Ca2+ transporting 3)
- SMNDC1 (survival motor neuron domain containing 1)
- ALDH6A1 (aldehyde dehydrogenase 6 family member A1)
- CHKB (choline kinase beta)
- C2 (complement C2)
- FDFT1 (farnesyl-diphosphate farnesyltransferase 1)
- RAC2 (Rac family small GTPase 2)
- EHMT1 (euchromatic histone lysine methyltransferase 1)
- BAHD1 (bromo adjacent homology domain containing 1)
- PPIL2 (peptidylprolyl isomerase like 2)
- BLNK (B cell linker)
- WIPI1 (WD repeat domain, phosphoinositide interacting 1)
- ARL6IP4 (ARF like GTPase 6 interacting protein 4)
- ASIC2 (acid sensing ion channel subunit 2)
- YJU2 (YJU2 splicing factor homolog)
- DECR1 (2,4-dienoyl-CoA reductase 1)
- PHGDH (phosphoglycerate dehydrogenase)
- BABAM2 (BRISC and BRCA1 A complex member 2)
- FAM135A (family with sequence similarity 135 member A)
